Tofacitinib (citrate)_RKO
Homo sapiens, Harmonizome dataset Tahoe Therapeutics Tahoe 100M Perturbation Atlas

Tofacitinib (citrate) perturbation in RKO cell line (Tahoe Therapeutics)

Set type: drug perturbation
Association: gene-drug perturbation associations by differential expression of gene following drug perturbation
Measurement: gene expression by RNA-seq

Increased expression (100):
PABPC1, SMURF2, EEF2, HSP90B1, ITGB1, IGF2BP2, TXNRD1, ELL2, SRRM2, LAMB3, RB1CC1, ZEB1, JMJD1C, CALU, SET, FLNB, IARS1, NUP58, PSME4, SETX, P4HA1, HSPA9, GOLGA4, P4HB, CREB5,
KDM2A, MTDH, JUN, UBR5, SPRED2, NF1, PRKRIP1, ANXA5, ECPAS, PPP2R2A, HDAC9, MAPKAP1, RASA2, SRPK2, BHLHE40, PTK2, PSMD14, ZFAND3, ATP13A3, PTBP2, CANX, CRY1, ABL1, ENTPD7, EEF1A1,
GARS1, TMEM156, CACNA2D1, DSCAM, PTPN14, TMEM41B, TM9SF3, FNBP4, SNX9, CALR, VMP1, CRIM1, FUBP3, UBA6, TMF1, TPM4, TPD52, FBXO11, PRKCI, CHD1, NFAT5, BCL2L1, CDC27, CCNY, WDR43,
AXL, KMT2C, GATAD2B, PIP5K1A, MAP4K5, USP3, CARD16, ADAM9, STC1, LUC7L2, TCF12, TM4SF19, ZBTB38, SEC24A, MAST4, MATR3, GAPVD1, KDM6A, CHIC2, PDIA6, CDC123, EIF4B, ANTXR2, AFF4, TJP1

Decreased expression (100):
FRMD6, SEMA3A, ZNF438, GAPDH, HMGA2, NABP1, TMSB10, MTAP, ADAMTS6, TTR, SP100, MT2A, NAV2, RAD51B, RPL23, DLC1, ACTG1, FHIT, ZSWIM6, HNRNPA2B1, BNC2, IFI16, EGR1, RPS6, CALD1,
ABL2, MYRFL, RPL30, RPL32, HERC4, STAT1, RPLP2, RPS8, RPL31, RPLP1, LARP4B, SLC20A2, RPL19, FRMD4A, MSH4, INTS6, TPT1, AEBP2, SLC38A2, LPP, SUPT3H, RPL34, ASPH, RPL13A, YWHAZ,
RIGI, HSP90AA1, SMYD3, TIMP1, RPL5, RPS4X, RPS21, RPL35A, S100A2, MCTP1, ANK2, WNT2B, HNRNPH1, IMMP2L, RPL9, RALY, RPL36, ANXA2, GLRX, RPS24, TRMT11, VCL, RPS20, SCD, RPL38,
AHNAK, CDKL1, RPL37A, EGFR, UQCRB, NDRG1, SLC4A7, ZBTB20, KCNMB4, DDR2, ARHGAP22, BRIP1, ATF7IP2, RPL12, EEF1D, CSTF3, IFRD1, PGK1, SAMD4A, RASAL2, TIAM2, GFPT2, SAMD12, RPS15, CAST
